Modafinil-17.5 mg/kg in Saline-Rat-Liver-5d
Rattus norvegicus, Enrichr library DrugMatrix

Set type: genes differentially expressed in rat or human cells and tissues after a compound
Resource: https://ntp.niehs.nih.gov/drugmatrix/

Up-regulated or higher (340):
Abcb11, Acaa2, Acadl, Acadvl, Acsl4, Auh, Akr7a3, Alb, Anapc11, Ang, Apcs, Apoa1, Apoa2, Arpc1a, Atp5f1c, Atp5mc3, Atp5mf, Atp5pb, Atp5po, Atp6v1f, Atp6v1h, Baat, Babam2, Bcap31, Bet1,
Bola1, Bri3, Btf3, Bud31, Bzw1, C18h18orf32, C1h11orf58, C1h11orf98, C4bpb, C5l1, C9, Calm2, Cbr4, Ccl22, Ccl6, Ccs, Cdk9, Cdo1, Cela1, Cenatac, Chmp5, Churc1, Ciao2a, Cib1, Cib2,
Cisd1, Clec4f, Clns1a, Cmbl, Cmc1, Commd6, Comt, Cope, Cops9, Cox14, Cox19, Cox7a2l, Cpt1a, Creg1, Cstb, Ctsl, Cyb5a, Cyp1a1, Cyp2c22, Cyp2c6, Cyp3a18, Cyp3a23-3a1, Cyp51, Dctpp1, Decr1,
Dhrs1, Dnaja2, Dnajc15, Dph3, Dram2, Dus1l, Dusp11, Eci3, Eef1b2, Eif2s1, Eif2s2, Eif3h, Emc3, Enpp2, Epcam, Ephx1, Ephx2, Erlin1, Esd, Fabp7, Fam98a, Farsb, Fcf1, Fkbp11, Fmc1,
Ftcd, G0s2, Gadd45gip1, Gch1, Gchfr, Gemin6, Glyatl2, Gnmt, Gnpnat1, Grpel1, Gsta2, Gsta3, Gstp1, Gtf2h5, Hacd2, Hacl1, Hadh, Hao2, Hdip1, Higd2a, Hprt1, Hrk, Hsbp1, Hsd17b2, Hspa8,
Hspe1, Iah1, Idi1, Inmt, Isca2, Itpa, Jade1, Jagn1, Jkamp, Jtb, Kgd4, Klkb1, Lage3, Lamtor2, Lamtor4, Lias, LOC120101643, LOC679725, Lrp11, Lrrc42, Ltap1, Manf, Map2k5, Mat2b, Mbl1,
Mcee, Med21, Mgmt, Micos10, Mpc1, Mrpl16, Mrpl17, Mrpl21, Mrpl28, Mrpl30, Mrpl32, Mrpl41, Mrpl42, Mrpl43, Mrpl53, Mrps11, Mrps23, Mrps24, Mrps25, Mrps33, Mrps35, Mrps7, Msrb1, Mterf4, Mtx2,
Naxd, Naxe, Ndufa5, Ndufb8, Ndufs2, Ndufv2, Nedd8, Nfe2l2, Nit2, Nme2, Nme3, Nudt7, Nupr1, Orm1, Osbpl9, Ostf1, Pabir1, Pacc1, Papolb, Park7, Pbld1, Pccb, Pdcd6, Pdcd6ip, Pdia5,
Pemt, Pfdn1, Pfdn5, Pfkfb1, Pgap6, Pgcka1, Phpt1, Pnpt1, Pc, Pold4, Polg2, Polr1h, Polr2c, Polr2g, Polr2i, Pop5, Ppa1, Ppp1ca, Ppp2r5e, Ppp3r1, Prdx1, Prdx2, Prdx4, Prl6a1, Psma2,
Psma4, Psma5, Psma6, Psmb10, Psmb3, Psmb4, Psmb7, Psmc2, Psmd13, Psme1, Puf60, Pxmp2, Qprt, Rab11a, Ran, Rarres2, Rbis, Rbks, Rcl1, Reep6, Retreg1, RGD1309362, RGD1561181, RGD1564906, RGD1565157,
Rheb, Rhoc, Rida, Rmi1, Rmnd1, Rnf128, Rnls, Rpl12, Rpl21, Rpl23, Rpl32, Rpl35a, Rps10, Rps11, Rps15, Rps17, Rps19, Rps20, Rps3a, Rps6, Rps8, Rsl1d1, Sar1b, Sdf4, Sdhb,
Sdhd, Sec11a, Selenof, Selenoh, Selenow, Serpina10, Serpind1, Sfr1, Skic8, Slc10a1, Slc25a30, Smim26, Snrnp27, Sod1, Spcs3, Spp2, St3gal6, Stmp1, Sub1, SULT1C1, Sult1e1, Tarbp2, Tbca, Tgoln2, Timm10,
Timm10b, Timm13, Timm23, Tmed10, Tmed7, Tmem126a, Tmem14c, Tmem176a, Tmem205, Tmem256, Tmem50a, Tnfsf12, Tpd52l2, Trappc13, Trir, Ttc1, Txn1, Txndc12, Ube2v2, Ubl3, Ubl4a, Ugdh, Ugt2b15, Unc50, Upb1,
Uqcc2, Uqcrc2, Uqcrh, Urah, Urod, Use1, Uxt, Vdac3, Vps25, Vps29, Washc3, Wdr12, Yipf5, Yrdc, Zfand6

Down-regulated or lower (260):
Srd5a1, Arf5, Ldhal1, Sparc, Cebpa, Hsd17b6, Cpb2, Uso1, Hmga2, Lrp1, Cd14, Ca3, Zfp36, Pon2, Nr1h4, Ndufb11, Cyp1a2, Pkdcc, Rnf10, Acsl1, Sumo3, Lamp1, Plbd2, Canx, Cops2,
Tmed2, Chdh, Tuba1b, Mif, Fam120a, Selenop, Shmt2, Hal, Clpx, Anpep, Atp6v0b, Ppif, Serpina3n, Rpsa, Depp1, Retsat, Sephs2, Pdia3, Pttg1ip, Wbp1l, Hibadh, Mgat4b, Mpnd, Fabp1, Cox5a,
Pgk1, Ldha, Scarb1, Lipc, Ahcy, C1qa, C17h6orf62-ps1, Acadm, Acads, Slc38a3, Phlda3, Cxxc5, Clk4, Crot, Cox7b, Glod5, Dpm2, Plg, Kdelr1, Aldh6a1, Itih3, Stac3, Clu, Mat1a, Gnai3,
Dcaf4, Pigr, Rpl10, Fth1, Vdac2, Asic3, Fetub, Aldh3a2, Adamts1, Glmp, Sigmar1, Adi1, Cth, Hsd3b7, Acy1, Gck, C1h9orf85, Rbm8a, Wbp2, Csrp1, Adora3, Prodh1, Slc25a25, Notch2, Acox2,
Prodh2, Avpr1a, Icam1, Akr1d1, Arap1, Sult2a1, Dmgdh, Hp, Pck1, Chkb, Grn, Gys2, Tacr1, Nudt4, Slc25a10, Gjb1, Rad23b, Acly, Tmem97, Gstm1, Fbp1, Rmnd5a, G6pc1, Itih4, Copz1,
Ppp1r3c, Hspa5, RT1-Da, Hrg, Fasn, C1qc, Dgat2, Gc, Cp, Acta2, Serping1, Pon1, Rbp1, Nlgn2, Myh9, Cd74, Serpina3c, Slc38a2, Cyp2a2, Dab2ip, Acox1, Rpl39, Agt, Cdh1, Adra1b,
Tram1, Atp5f1d, Serpina3m, Aadat, Rpl6, HSD3B, Slc27a2, Vtn, Os9, Masp2, Nr1h3, Ctsc, Ip6k1, Phb2, Etfb, Tpt1, Osgin1, Nfib, F5, Gstt3, Ndufb10, Pdia4, Sert1, Papss2, Col18a1,
Aspg, Serpina11, Ppp1cb, Slco2b1, Tfam, Nrep, Oaf, Insig2, Secisbp2l, Dhtkd1, Mgst1, Ccdc47, Acp2, Pnp, Adhfe1, Tsc22d1, Furin, Cyp7a1, Napa, Cfi, Ier2, C3, F10, Tmed9, Tat,
Cyp2f4, Smad5, Tst, Tmem150a, H1f0, Pgrmc2, Cyp4f6, Cpt2, Rnase4, Nr2f6, Ctdsp1, Pah, Atp1b1, Csad, Sult1a1, Akr1c14, Abcc2, C1s, Stard10, Slc22a18, Araf, Mtarc2, Btg2, P4hb, Plpp3,
Hnrnpm, Tubb4b, Fbxw5, Nptxr, Acyp1, Apoa5, Pmvk, Zfp36l1, Adh1c, Sds, Ei24, Eef2, Herpud1, Fads1, Cdh17, Abcc6, Inhbe, Apoe, Acaa1b, Srsf5, Mgat3, Gckr, Ece1, Pnrc1, Slpi,
Lcat, Pgrmc1, Cbs, Dpys, Tsku, Kynu, C4bpa, Cfl1, Cyp2e1, Fahd1
